Gene list: Chloroform-600 mg/kg in Corn Oil-Rat-Liver-5d
Species: Rattus norvegicus
Database: Enrichr library DrugMatrix
Set type: genes differentially expressed in rat or human cells and tissues after a compound
Resource: https://ntp.niehs.nih.gov/drugmatrix/

Up-regulated or higher (283):
Fetub, Rab6a, Sert1, Arfgap3, Hp, Pabir1, Serp1, Osbpl9, Mst1, Cdv3l1, Plpp5, Mrfap1, Tagln2, Slc3a2, Enc1, Atp5f1a, Nsun2, Reep6, Rpl12, Slc40a1, Rab5if, Fth1, Tubb4b, Tprg1l, Cr1l,
Cdipt, Gpnmb, Stt3b, Ica1, Stard10, Nme2, Herpud1, Hprt1, Snrpel1, Rexo2, Rad23b, P4hb, Gstm1, Gsta3, Cd276, Dusp3, Fbxw5, Arf4, Tmed10, C2, Comtd1, Mgat3, Gsr, Slc48a1, Wdr83os, Ndufb7,
Rpl23, Pold4, Hmga2, C1qc, Gmppa, Sec11a, Arl2bp, Hmgn1, Emc10, Popdc2, Bsg, UGT1A6, Apoe, C1qb, Anapc5, Gabarap, Nqo1, Akr7a3, Wsb2, Tmed2, Creg1, Tmem176a, Gsta2, Sft2d2, Ppp2cb,
C1qbp, Rps8, Pklr, Taldo1, Nupr1, Rpl29, Rpl39, Adh4, Smpd1, Apoa2, Yipf5, Mlec, Cnn3, Tmed9, Rps10, Manf, Rpl21, Tacr1, Tspan31, Rps3a, Tceal9, Abcc3, Kdelr1, Pacc1, Eif3h,
Ssr2, Gspt1, Tmem150a, Nlgn2, Sptbn1, Epcam, Rps19, Eef2, Tpt1, Pah, Ugt2b15, Rps5, Abcc4, Rnf10, Dpagt1, Smad5, RGD1564906, Fabp2, Tmem205, Rpl10, Cavin3, Stbd1, Tcea3, Selenof, Hspb8,
Cd63, Srm, Dpp4, Tnf, Tfg, Tmem97, Ptgr1, Psmd2, Cpt1a, Cdh1, Gstp1, Dynll2, Rpsa, Ivns1abp, Ndufb10, Sdcbp, Tm9sf2, Cyp7a1, Psma4, Ybx1, Adora3, Ugp2, Uso1, Spcs3, Rbbp7,
Mbd3, Rps15, Ran, Txn1, Vps51, Xylb, Tes, Coa5, Vmp1, Ubl3, Cox5a, Usp18, Copz1, Kti12, Cisd3, Csad, Rpl32, Osgin1, Stradb, Sdf4, Ces1c, Apoa1, Wbp2, Tmem248, Pgrmc1,
Ccdc47, Slc22a1, Odc1, Perp, Rpl6, Mrps18b, Grn, Gstt3, Rps6, Rpl10a, Mrps7, Rps20, Slc22a18, Amfr, Canx, Lman1, Eif4ebp1, Slc25a3, Ppp2ca, Akr1d1, Ybx3, Gbe1, Prdx4, Pdia3, Nipsnap3a,
Akr1a1, Slc25a10, Dcakd, Plin3, Kcna2, Paics, Hspa5, Eef1g, Afg3l2, Tcp1, Glod5, Tmbim6, Dnpep, Fkbp1a, Sts, Akr1b15, Ctsl, Btf3, Gclc, Nomo1, Cyb5a, Rack1, Copg1, Sars1, RGD1563521,
Sec11c, Ibsp, Mif, Dnajc3, Ak3, Ifrd1, Ssr3, Eif3g, Derl1, Cldn3, Immt, Orm1, Mrpl17, Cfi, Tmem134, Rrbp1, Tmem147, Srp72, Npm1, Adh1c, Os9, Eef1b2, Ap2m1, Ugdh, Irak1,
Clu, Cd14, Isyna1, Faap24, Cfl1, Gc, Ninj1, Pgam1, Timm8a1, Mgmt, Gars1, Anxa5, Kdelr2, Lgals3, Tram1, Ephx1, Itpa, Fads2, Gclm, Hnrnpk, Ipo4, Cd74, Manba, Rps17, Npepl1,
Aox1, Srxn1, Fkbp11, Pcbp1, Guk1, RGD1561181, Lcn2

Down-regulated or lower (317):
Aadac, Abca8a, Abcb11, Abcc6, Abi1, Acaa1b, Acaa2, Acadl, Acadm, Acadvl, Acat1, Acly, Acox1, Acox2, Acsl1, Acss2, Adhfe1, Adi1, Adipor2, Adtrp, Auh, Ahcy, Akap4, Akr1c14, Akt1,
Alad, Alas2, Alb, Alcam, Aldh3a2, Amacr, Ang, Anpep, Anxa1, Apcs, Apoa5, Apoc1, Asgr1, Asgr2, Aspg, Tat, Atf3, Atp5mc3, Atp5mf, Avpr1a, Azgp1, Baat, Babam2, Bkgd, Bola1,
Btg2, C10h5orf15, C13h1orf115, C18h18orf32, C3, C4bpa, C4bpb, C9, Ca3, Calm2, Cbs, Cd302, Cd36, Cdc50a, Cdo1, Cept1, CES5, Cisd1, Clpx, Cmbl, Cmpk1, Comt, Cops9, Cox7b, Cp,
Cpa1, Cpb2, Cpeb4, Cpq, Crem, Crot, Cth, Ctsh, Cxcl1, Cxcl12, Cycs, Cyp1a2, Cyp2c11, Cyp2c22, Cyp2c6, Cyp2e1, Cyp3a18, Cyp3a23-3a1, Cyp4f6, Dcxr, Decr1, Depp1, Dgat2, Dhrs1, Dhtkd1,
Dio1, Dnase1l3, Uox, Dpyd, Dpys, Ebp, Echdc1, Echdc2, Eci3, Ehhadh, Emc2, Enpep, Enpp2, Etfb, Ethe1, F10, Fabp1, Fabp7, Fasn, Fbp1, Fbxo9, Fcna, Fgb, Fh, Fmo1,
Fmo3, G0s2, G6pc1, Gamt, Gck, Gckr, Gjb1, Gk, Glul, Gnmt, Grhpr, Grpel1, Gucy1b2, H1f0, Hacd2, Hacl1, Hadh, Hal, Hao2, Hmgcs1, Hnrnpm, Hrg, Hsd17b2, Hsd17b6, HSD3B,
Hspa8, Hspe1, Htra1, Iah1, Icam1, Idi1, Ier2, Igfbp3, Il33, Insig2, Isca2, Itih3, Itih4, Itm2c, Khk, Pnp, Klkb1, Kynu, Lactb2, Ldha, Ldhal1, Lias, Lipc, LOC120101643, Lrp1,
Mal2, Maob, Map2k5, Mbl1, Mcee, Mdh2, Mgst1, Mpc1, Mrpl15, Mrpl16, Mrps23, Mrps33, Mrps35, Msmo1, Msrb1, Mtarc1, Mtarc2, Mtch2, Mvd, Myd88, Naxd, Ndfip1, Ndufa5, Ndufb11, Ndufb8,
Ndufs7, Nedd8, Nfe2l2, Nipsnap1, Nit2, Nme3, Npc2, Nr1h3, Nr1h4, Nrep, Nt5e, Oaf, Otc, Papss2, Pccb, Pck1, Pdia5, Pemt, Pgk1, Phb2, Phpt1, Pitpnb, Plaat3, Plbd1, Plekhb1,
Plpp3, Pmvk, Pnrc1, Pon2, Ppp1r3c, Prg2, Prlr, Proc, Prodh1, Prodh2, Prph, Psma2, Psma5, Psmb10, Psmb3, Psmb7, Pttg1ip, Pxmp2, Pxmp4, Qprt, Rab11a, Rab38, Rarres2, Rbp1, Rcl1,
Rdh11, Retsat, RGD1565157, RGD1565889, Rida, Rnase4, Rnls, Rps11, S100a9, Sar1b, Sc5d, Scp2, Sdf2l1, Sdhd, Selenop, Selenow, Sephs2, Serpina11, Serpina3c, Serpina3m, Serpina3n, Serpind1, Sigmar1, Slc10a1, Slc19a2,
Slc22a7, Slc25a20, Slc25a25, Slc2a2, Slc37a4, Slc38a2, Slc39a8, Slc66a2, Slc6a13, Slco2b1, Snrnp25, Sod1, Sparc, Spp2, Srd5a1, St3gal6, Stac3, Sub1, Suclg1, Sult1a1, SULT1C1, Sult1e1, Sult2a1, Tbca, Timm10,
Tm4sf4, Tmem14c, Tmem256, Tnfrsf9, Tsc22d1, Tsku, Tspan12, Tst, Txndc15, Txnip, Uqcc2, Urah, Vdac2, Vps29, Vtn, Zfp36, Zfp36l1
